# Tetracaine-24 mg/kg in Corn Oil-Rat-Heart-3d

Organism: Rattus norvegicus
Source: Enrichr library DrugMatrix
Set type: genes differentially expressed in rat or human cells and tissues after a compound
Resource: https://ntp.niehs.nih.gov/drugmatrix/

Up-regulated or higher (323):
Abcb6, Acaa2, Acads, Acat1, Acss2, Actn2, Add3, Adora3, Adsl, Akr1a1, Alad, Alas1, Alkbh3, Ankmy2, Apoe, Arhgap21, Arl6ip5, Atp5f1c, Atp5f1d, Atp5mc3, Atp5mf, Atp6v0b, Babam1, Banf1, Bckdhb,
Bmpr2, Bsg, C1qa, C7h8orf82, Cav3, Cavin2, Cavin3, Ccdc141, Cd74, Cdh13, Cfap20, Cfl1, Chchd3, Churc1, Cisd3, Ckm, Clic2, Clpp, Clta, Clybl, Cmbl, Cog2, Cope, Cops6, Copz1,
Coq7, Cox10, Cox14, Cox19, Cox7b, Cpt1b, Crat, Cryab, Csnk1d, Ctdsp1, Ctnnbl1, Ctsf, Ctsh, Cuta, Dapk1, Dcxr, Ddit4l, Dhrs11, Dhrs7c, Dio1, Dnajc15, Dnlz, Dnpep, Dph3, Dram2,
Dus1l, Dusp2, Dync1li2, Dyrk2, Edf1, Eef1b2, Eef2, Ehd2, Ehd4, Eif4a1, Eif5b-ps1, Eln, Emc10, Esd, Etfb, Fabp4, Fahd2a, Fam162a, Fam89b, Fam98a, Fbh1, Fbxw5, Fcgrt, Flna, Gabarap,
Galnt2, Glod5, Glrx3, Gpat4, Gpc1, Gpx3, Gsta2, Hadh, Hand1, Hccs, Hcfc1r1, Hddc3, Hhatl, Hip1, Hmbs, Hnrnpm, Hp, Hrc, Hrg, Hsd17b10, Hspb7, Htra3, Inhbe, Ipo13, Iqsec2,
Itga7, Itgb1bp2, Ivd, Kars1, Kcna2, Kcnk3, Kcnt1, Kdelr1, Khk, Klf4, Kmt2b, Lage3, Lama4, Lamp1, Lamtor2, Laptm4b, Lcp1, Ldb3, Ldha, Ldhb, Lgals1, Lsm5, Ltap1, Macrod1, Map1a,
Mbd3, Mcrip2, Mdh1, Med1, Med25, Mfge8, Mgp, Mif, Mlip, Mpst, Mrpl16, Mrpl27, Mrpl28, Mrpl30, Mrpl4, Mrpl41, Mrpl45, Mrps15, Mrps25, Mrps28, Mrps33, Mtdh, Myh11, Myl3, Naxe,
Ncln, Ndufa10l1, Ndufa3, Ndufa5, Ndufb10, Ndufb5, Ndufb7, Ndufb8, Ndufs2, Ndufs6, Ndufs7, Ndufv2, Nfib, Nlgn2, Nme2, Nomo1, Nptxr, Ntmt1, Obscn, Os9, Pabir1, Papola, Park7, Pcolce, Pecr,
Pfdn1, Pgp, Phldb1, Phospho1, Pitpnb, Pkdcc, Pkig, Pkp2, Plin3, Plpp3, Plpp7, Pmpca, Pmvk, Popdc2, Ppp1r3c, Prcc, Prelid1, Prph, Prr13, Psenen, Psmb4, Psmb7, Psmc2, Psmc4, Psmd11,
Psmd4, Psme1, Ptp4a3, Pts, Pxmp2, Rabl6, Rack1, Rai14, Ran, Rangrf, Rbis, Rcn3, Retsat, Rexo2, RGD1564906, Rnaset2, Rnpep, Rpl10, Rpl10a, Rpl12, Rpl29, Rpl32, Rpl35a, Rpl6, Rps10,
Rps15, Rps17, Rps19, Rps20, Rps3a, Rps5, Rps6, Rps7-ps20, Rps8, Rpsa, Rtl8a, Rxrg, S100a1, Samm50, Sars1, Selenow, Sert1, Sgcb, Sh3bgr, Slc25a4, Sln, Slpi, Smad5, Smap2, Smarcd3,
Snrnp27, Son, Spink8, Spop, St3gal5, St3gal6, Stard10, Sugp2, Tacr1, Tagln, Tagln2, Tfam, Tgm2, Thap3, Timm10, Timm13, Timm8a1, Tln1, Tmcc2, Tmem134, Tmem147, Tmem223, Tmem38a, Tnni3, Tpm1,
Tpm2, Tppp3, Tpt1, Trak1, Trim35, Tst, Ttc1, Ttc13, Tuba1b, Tyrobp, Ube2g2, Ucp1, Uqcc2, Uqcrh, Urod, Use1, Vdac3, Vim, Vwf, Wbp1l, Ybx1, Ybx3, Zfand6

Down-regulated or lower (276):
Rock2, Ccng1, Lhfpl6, Kgd4, Ywhah, Acadl, LOC120101643, Trim63, Tubb4b, Cyb5a, Insig2, Ndrg4, Lmcd1, Btbd1, Tmed2, Pole4, Bri3, Hnrnpa1, Mrfap1, Ndufb11, Slc2a4, C17h6orf62-ps1, Calm2, Uso1, Hacd1,
Xirp1, Plekhb2, Gbe1, Dennd5a, Sod2, Nnt, Msl2, Ccl2, Psma1, Tceal9, Mpc1, Ppp1cb, Bcas2, Tspan3, Bzw2, Ubqln1, Ndufaf8, Rbm39, Tspan12, Nrep, Ccl5, Retreg1, Cav1, Nme1, Ppm1b,
Pgk1, Ciapin1, Idh3g, Canx, Acsl1, Snx3, Btg2, Cavin1, Atp1b1, Prps1, Lsm14a, Timm17a, Slc12a7, Srgn, Ivns1abp, Nedd4, Lamtor3, Pln, Gfm1, Cdc42, Fth1, Gadd45a, Marchf6, Itgb1, Arf4,
Dlat, Ranbp9, Sox18, Hnrnpk, Bola3, Sesn1, Slc16a1, Ppp2ca, Gja1, Nfe2l2, RT1-Da, Dsp, Atp5pb, Cd36, C1qbp, Ptgr1, Tcp11l2, Tfrc, Ctbp1, Copa, Slc25a3, Nek7, Ccdc47, Wbp2, Vdac2,
Sorbs1, Fkbp1a, Cert1, Vps29, Srsf11, Pcbp1, Ythdf3, Cyp51, Hprt1, Gnb1, Zfp36l2, Cpd, Hmga2, Pgap6, Vegfa, Penk, Txn1, Tsc22d1, Atp5mc2, Apoo, Ugp2, Tmem126a, Ppif, Cs, Anxa5,
Usp14, Rhoa, Dock9, Hltf, Pnp, Prdx2, Kansl2, Atad1, Sdhd, Ddx27, Adamts1, Zfp36l1, Inpp5a, Atp1b3, RGD1561181, Phlda1, Dstn, Klc1, Fh, Agl, LOC120102456, Cycs, Timm23, Nexn, Gdi2,
Hadhb, Anp32e, Micos10, Slc35f5, Ppp1cc, Acox1, Tjp1, Mrpl17, Acta1, Sparcl1, Hspa8, Hspb8, Rraga, Snw1, Hipk1, Golga7, Txnip, Abra, Cul3, Rcan2, Clic5, Col5a1, Rheb, Acadm, Lmod2,
Sypl1, Fhl2, Mcee, Polr2g, Cops9, Gstp1, Zfp36, P4hb, Mims1, Pcsk6, Casq2, Map2k1, Rps11, Ccn2, Slc38a2, Ube2b, Hspa5, Csrp3, Atp5mc1, Adprhl1, Hspe1, Mtm1, Sptbn1, Cept1, Tnni3k,
Usp28, Cpeb4, Emc2, Hibadh, Cox5a, Psma6, Stradb, Nap1l4, Lix1l, Hsbp1, Golga4, Cbfb, Rmnd5a, Ipo7, Fbxw11, Pdk4, Fyttd1, Jade1, Ibsp, Cd48, Col4a1, Slain2, Rab5if, Rhobtb2, Fhl1,
Klhl41, Trim5, Suclg1, Ddi2, Sparc, Srsf5, Ackr3, Pnrc2, Hmgn3, Tnfrsf12a, Hfe, Tmpo, Perp, Sub1, Tmem65, Aifm1, Thada, Sorbs2, Gyg1, Fech, Rhot1, Ppfibp1, Kti12, Klhl7, Mybpc3,
Schip1, Coa5, Stat3, Bzw1, Sdcbp, Cd1d1, C1h19orf12, Ppp2r1b, Selenop, G0s2, Txndc12, Atf3, Uqcrc2, Cstb, Cisd1, Ndufaf3, Pnrc1, Tpm4, Prdx1, Rab11a, Spag9, Fos, Dek, Mfn1, LOC685548,
Npm1
